TP53BP1
Homo sapiens, Harmonizome dataset LINCS L1000 CMAP CRISPR Knockout Consensus Signatures

tumor protein p53 binding protein 1.  (NCBI Entrez Gene Database, 7158)

Link: https://ncbi.nlm.nih.gov/gene/7158
Set type: gene perturbation
Association: gene-gene associations by differential expression of gene A following perturbation of gene B
Measurement: gene expression by L1000 assay

Increased expression (250):
HOXC6, ESR1, SCUBE2, MGLL, AKAP12, SCGB2A2, APOD, AMDHD2, HSPA1A, SRPX, CXCL14, PEG10, ADGRG2, CDH3, SFRP4, STK10, IGF1R, MAOB, MATN2, RBM34, A2M, PKD1P1, KLF6, CDH1, TGFBR3,
PTN, FABP4, BHLHE41, FGFR1, SCGB2A1, ANO1, LAMP5, NEFH, THBS4, MSLN, NAV2, SERINC5, GNAS, PUF60, LAMB3, DHRS2, MSX1, RET, HOXC10, GPX7, NTRK2, TAC1, SCGB1D2, ADIRF, RFTN1,
HOMER1, RGS5, JMJD6, CRABP1, AEBP1, MPPED2, NPIPA1, MME, RRAGC, OXTR, CGA, POSTN, TFAP2C, MYH11, PLAAT3, ZMAT3, TXN, COL14A1, CALCA, MMP1, DCPH1, GAB2, NVL, IER5, HMOX1,
ECPAS, LCP1, COL9A3, PFKFB3, NOLC1, REEP1, RBMS1, TTC39A, GAS1, RPS4Y1, FHL2, IRS2, IGF2BP3, ARHGEF7, SLC30A1, PCDH9, SCG5, DUSP6, LAMC2, QPRT, CDKN1A, OGN, SLIT2, TENT5A, DEGS1,
SLC20A1, HEATR1, LGALS3BP, TNS1, SLC75A1, NOTCH2NLA, LRRFIP1, MXRA5, COL16A1, ITM2C, SCRIB, PNN, ANKRD10, DDX21, COL11A1, IGF1, SFTPB, INSR, RFX5, LAMP1, PDZK1, RPS27L, TRIO, HECA, EDN3,
RBPMS, CCN2, SFTPA2, SEMA5A, LY6E, EMP1, CRIP1, TPBG, MAST2, VAMP1, JAM3, WEE1, NMNAT2, NCOR2, SLC26A2, FZD10, CLIC5, ASS1, VPS4B, PPFIA1, DPP4, TM9SF3, CAPN6, CITED1, PAEP,
PTCH1, S100A11, GOLGA8A, ZNF721, MAP4K4, FNBP1, CSRP2, MAFG, ANKRD11, ZNF281, SLCO3A1, S100A10, CD81, HSPB8, TIMP1, SASH1, RUNX1T1, ZBTB35, PTHLH, NDNF, GREM1, SFXN3, FRZB, SORL1, SWAP70,
AMIGO2, WBP4, ST3GAL1, NKX2-2, CADM1, THBS2, CPSF6, RGS16, ATP1B3, MFSD12, GALNT2, GMFG, LDHB, STIP1, PIK3C2B, SEMA6A, GOLGA8H, ISG20, KRT14, GPC3, SERPINA1, PABPC3, IGF2BP2, EEF1D, ADCY9,
TIGAR, ELAPOR1, PELI1, EGFL6, BANP, EIF5B, GAREM1, FILIP1L, EIF6, LIMS1, ZNF160, PANX1, ITIH5, KIF1A, GREB1, DCLK1, KANK1, FBLN5, BRD2, L1CAM, TWIST1, LRP4, JAK1, IFI16, TRAF3IP2,
FBXW12, PLXND1, KRT15, EPCAM, GLA, CHST1, IGF2R, SLC7A5, SOX10, SYNM, RBM15, HSPA5, NLGN4X, TMEM255A, DDX17, PCSK5, CDV3, FBXO2, TNFRSF10B, PDZRN3, SLC34A2, SLC7A11, VDAC1, MAPT, PMAIP1

Decreased expression (249):
S100A8, S100A9, CSTA, GLUL, TIMM22, CEACAM6, GCA, CD40, CCDC85B, IL1RN, RASGRP1, LYZ, DCXR, CST3, FGFR3, PRKAR2B, KYNU, SPRR1B, IDO1, CSRP3, IFITM1, CLEC4A, ALDH1A1, KRT6A, NUPR1,
ASNS, HBD, TMEM14B, TNNT1, CLEC7A, CD2, H1-2, SNCA, RNASE6, NMU, BLVRB, ZNF274, LCN2, CXCL11, TLR1, FGL2, TADA3, CLU, CITED2, ALDH2, ID1, SDHAF3, FCGR2B, EMP3, CHKB,
CXCL10, IFITM3, CTSH, RPS5, SERPINB3, TMEM158, H2AC25, ENC1, REG3A, DUOX2, MNDA, IDH2, RARRES1, S100A7, ANO10, CXCL9, APOBEC3G, ITGAM, EFEMP1, MS4A4A, MPP1, IGSF6, PI3, TGM2, GPR37,
RNASE1, CENPX, FST, HBB, TRIB2, MMP12, CCNA2, ARPC1A, NTS, FPR1, PLBD1, EIF2AK2, NCF2, CD86, UBE2M, TGFB1, DPM3, GIMAP4, EPAS1, CSF2RB, TNFSF10, TUBB2A, ALDH6A1, MAPK14, PSRC1,
SAMSN1, SELENBP1, KLHDC3, EVI2A, GAPDH, SNX10, MARCHF1, GLO1, DPYD, MBD1, REG1A, F2RL1, TCEAL1, VSNL1, GSAP, AKR7A2, BANK1, MCTP1, CYBB, TM7SF2, P3H2, RNF43, HMGB2, IFITM2, SYNGR2,
MDFIC, FCN1, CPE, BIN2, CD69, NREP, ACP3, FCER1A, COG5, DHRS9, LRBA, KRT13, TOM1L1, HHEX, ODC1, MRPL12, ATP10D, SLC25A4, GRB7, GPR65, PTPN22, CLCA2, PRPS1, CASP1, NT5DC2,
COQ8A, TRMT5, SLC25A11, NMD3, CASC3, MS4A6A, PREPL, DCK, ANG, SERPINB2, TCN1, ADORA2B, PEA15, ALDH3A2, SPRR1A, CASP10, CNN3, MYCL, BCL11A, PSMB3, EREG, DDX60, NQO2, RNF5, BAMBI,
NUSAP1, IMPA2, LSM2, CPA3, PIN1, NAMPT, MIOS, TFDP2, CYP1B1, HCP5, GJA1, GALNT12, TAL1, CLCA1, ALDH1A2, LGALS2, PPP1R3C, ADAMDEC1, PLA2G2A, COXFA4L2, MCM6, BTN3A1, NDRG2, REG1B, ABHD10,
GSTM3, PRUNE1, NPM3, MAL, COQ2, EDEM3, ZSCAN31, KRT19, STK38L, C11orf21, RANBP1, CCR1, RNASE2, TMEM106B, FBXO3, GPR18, HLTF, NFE2, BCL2A1, FCGR2A, ABHD5, SLC15A2, GZMB, COMMD10, IPCEF1,
FCGR3B, HYAL1, TPM4, PSMD3, BCAS3, FGR, HDAC2, PRMT1, PKIG, BMAL2, FKBP1B, RTN3, COPS4, CYBRD1, KDELR3, ALDH3A1, ADD2, TSPAN4, AGPAT1, ACTL6A, S100A12, SNRNP40, ADAM28, GSTT1
